# STRADB knockdown 96h MCF7

Organism: Homo sapiens
Source: Enrichr library L1000 Kinase and GPCR Perturbations
Set type: genes differentially expressed after knockdown, knockout, mutation or overexpression of the named gene
Resource: https://clue.io/

Up-regulated or higher (300):
ABCA6, ABCC9, ABHD18, ABL2, ACKR5, ACTR1B, ACTR5, ADD2, ADGRB2, ADRB2, AGPAT4, ALDH1L1, ALX4, AMELX, ANAPC2, ANKRD36BP2, AP2A2, AQP2, ARHGAP4, ATP1B4, ATP6AP2, AVPR1A, AVPR1B, BCL2L11, BCO1,
BCS1L, BICDL1, C1orf159, C3orf36, C5AR2, CACNA1B, CACNG2, CALCR, CCAR2, CCDC57, CCL18, CCZ1B, CD300A, CELP, CEP164, CFAP46, CHRNA10, CLN8, CNGB1, CNNM2, COA1, COL19A1, COL2A1, COL8A2, COPE,
CRACDL, CSF3, CUL7, CXXC1, CXXC4, CYP17A1, CYP19A1, CYP2D6, CYTH1, DBF4B, DCAF13, DDB1, DDIT3, DHRS7, DHX29, DMPK, DMXL2, DNAH2, DNAJC28, DNAJC7, E2F3, EDA, EFNA2, EMX1, ESRRB,
ETFB, EXOSC1, F2RL3, F9, FAM90A1, FBXW10B, FGF1, FGF4, FGF8, FGFR1, FKBP14, FLAD1, FLJ11292, FLJ42627, FOXB1, FOXH1, FRMPD1, FRMPD4, FRYL, GABRB2, GAK, GJA9, GMEB1, GNG13, GPR173,
GRIP1, GYG1, H2AC15, H4C7, HCRTR1, HDAC3, HES2, HLA-DOA, HOXA6, HOXB8, HOXD12, HRC, HRH2, HS3ST3B1, HTN3, ICOSLG, IDUA, IFNA16, IL6, IRGC, KCNE1, KCNG2, KCNH6, KCNJ6, KCNV1,
KIAA1654, KLF12, KMT2D, KNOP1, KRTAP1-1, KRTAP1-3, KRTAP9-9, LIMS2, LIN7A, LLPH, LOC100287483, LOC157562, LOC400084, LOC730227, LRRC3, LRRC37BP1, LY6G6E, MAGIX, MAP7D3, MAST1, MAU2, MBD1, MBTD1, MCM3AP, MCM3AP-AS1,
MCTP1, MED18, MGC2889, MIP, MLLT10, MLST8, MMP27, MRPS11, MRPS15, MTAP, MTG1, MTRF1L, MYEF2, MYH3, MYL4, MYO15A, MYO9B, NACA2, NAG18, NDST2, NDUFA2, NECAB2, NECAB3, NEURL1, NEUROG2,
NF1, NFIC, NLE1, NPY2R, NUCB2, NUDT2, NUDT7, NUP62CL, NYX, OAZ2, OMD, OPRD1, OPRM1, OR2B6, OR7A17, OR7E24, PCDHA6, PCDHA9, PCDHGA9, PDPR, PFDN6, PHF21A, PICALM, PIWIL2, PLAC1,
PLAG1, PLAUR, PLCH1, PLEKHA6, PLEKHG3, PLXNB3, PODNL1, PPARA, PPCDC, PPEF2, PPP1R12A, PPP4R4, PPY2P, PRLR, PSMD9, PTPRT, QTMAN, RAD17, RBMY2FP, REEP5, REPS1, RNF125, RNF17, RPL23A, RPL23AP7,
RPL32, RPL35A, RPL7, RPL7A, RPS13, RPS19, RPS5, RRBP1, RSPH6A, RUNDC3A, SDHD, SEC14L3, SEPTIN4, SH3PXD2A, SHC3, SIK3, SIL1, SLC15A3, SLC24A1, SLC28A2, SLC38A10, SLC49A3, SMC5, SMIM14, SOD1,
SP3P, SPAM1, SPATA6L, SPPL2B, SPRY4, SQOR, SYNGR4, TAS2R9, TEX15, TFR2, TLX3, TMEM127, TMEM222, TNK2, TP53AIP1, TP53BP1, TRABD, TRHR, TRMT1, TRPC6, TSPAN9, TTC12, TULP4, UCP1, ULK1,
UNC119, URB1, VAMP7, VENTXP1, VEZT, VPS53, WASF3, WDR45B, WDR55, WNK1, XIAP, XYLB, YWHAH-AS1, ZBTB7B, ZDHHC17, ZNF157, ZNF274, ZNF33B, ZNF37BP, ZNF480, ZNF500, ZNF518A, ZNF613, ZNF76, ZP2

Down-regulated or lower (300):
AAGAB, ABR, ADAP1, ADCY3, ADCY7, ADGRF1, AGAP2, AGBL2, AGFG2, AKAP6, AKAP7, ALS2CL, AP1AR, APPBP2, ARFRP1, ARHGEF3, ARMC8, ASF1B, ATMIN, BACE2, BCAP29, C1orf174, CACNA1D, CARHSP1, CARM1,
CBFB, CCDC181, CCDC85C, CD6, CDC25A, CDC6, CDCA3, CDK13, CDK2, CDK7, CDKL1, CEND1, CENPO, CENPS, CEP250, CEP350, CFAP20, CFAP70, CHAF1A, CHPF, CHRDL1, CIAPIN1, CLCN5, CLN5, CNOT1,
COL9A1, COX10, COX4I1, CPNE7, CPSF6, CRYGC, CUL4B, CXCR6, CYP2U1, DAG1, DCBLD2, DCTN4, DESI2, DGKQ, DGUOK, DHX30, DLX6, DOCK10, DOHH, DPH2, DPYSL4, DSCC1, DUSP26, DUSP3, ECD,
EEF1G, EGLN1, EHMT1, EIF2AK2, ELAVL1, EMC8, ENAH, EPB41L2, EPB41L3, EPHB2, EPM2AIP1, EPO, ERP29, FAAP100, FASTK, FBXO22, FEN1, FEV, FGF14, FNDC8, FOSL1, FOXRED2, FXYD7, FZR1, GABARAPL3,
GAL3ST4, GCA, GDAP1L1, GGA2, GIT2, GLP2R, GNAO1, GNAT1, GNG3, GOLGA1, GSTM4, GTF2A1, H2BC13, HEPH, HLA-DRB6, HMGA2, HOXD10, HPS4, IFT22, IL1RAPL1, INTS7, IPPK, IQCC, ITGA7, ITGAE,
JADE1, KANSL3, KCNA6, KHDRBS1, KHDRBS3, KIF11, KIF15, KIF25, KIF4A, KIF5B, KIF5C, KIR3DX1, KLF17P1, KLHDC10, LARGE1, LGALS9, LIN7B, LOC646934, LPAR1, LTA, LTBP3, LUC7L2, LY6G6D, LZTS1, MAP2K4,
MATK, MBD3, MBOAT7, MCMBP, MGAT2, MGAT4B, MIA2, MIR600HG, MRAS, MRM1, MTMR2, MTMR6, MUC3A, MUC3B, MVB12B, MXD3, NACAD, NCAPH2, NEDD9, NEK2, NFKBIA, NOL4, NOL8, NOL9, NR2C1,
NT5DC2, NUDT6, NUP85, OGFOD1, OPCML, P2RX3, PAIP1, PAK3, PARD6A, PBOV1, PCID2, PCIF1, PCM1, PCYT1B, PFAS, PGRMC1, PHLDA1, PIGH, PLEKHG6, PLEKHM2, POLA2, POLE3, POLR2D, POU3F3, PPARD,
PPIB, PPP2R1B, PPP2R3C, PRKAB1, PRKCA, PRSS12, PRSS3, PRX, PSMC3IP, PSRC1, PTPRN, PUDP, QSER1, RABIF, RALY, RBBP9, RBX1, RCE1, RDH5, RFC5, RGN, RHOBTB2, RNF126, RNF216, RPH3A,
RPL30, RPRD1A, RWDD2B, SAA3P, SEPTIN11, SERPINA10, SERPING1, SH2D1A, SIGLEC8, SIK2, SIX5, SLC2A9, SLC52A2, SLC68A1, SLC9A8, SMARCC1, SMARCD2, SNAPC5, SNTB2, SPAG5, SPTBN2, SRI, SSTR4, ST8SIA1, STAMBPL1,
STIP1, STK16, STMN1, STMN3, STMN4, SVIL, SYNDIG1, TBC1D31, TEX261, TFIP11, TLE5, TLX2, TM7SF3, TMEM106C, TMEM109, TMEM121, TMEM184C, TNFAIP3, TNFSF12, TNPO3, TOR1AIP1, TRAIP, TRAM2, TRAPPC3, TRIM24,
TSN, TUBB6, TUG1, TUSC2, TYMS, TYW2, UBE2C, USP14, USP21, VAPB, VPS33A, WDR4, WNT16, WTAP, XK, YBX2, YIF1B, ZBTB7A, ZC3H4, ZNF16, ZNF3, ZNF302, ZNF510, ZNF646, ZSWIM1
